# GSE161295_2_v_5_cdk8_mouse

Organism: Mus musculus (genes given as human orthologs)
Source: Harmonizome dataset RummaGEO Gene Perturbation Signatures
Set type: gene perturbation
Association: gene-gene perturbation associations by differential expression of genes across RNA-seq samples from NCBI GEO
Measurement: gene expression by RNA-seq

shrna cdk8.1830 dmso replicate cell line e0771 knockdown cdk8 agent âx80x93 triple negative breast cancer vs shrna cdk8.1593 senexin b replicate cell line e0771 knockdown cdk8 agent âx80x93 triple negative breast cancer (RummaGEO, )

Increased expression (624):
AAMDC, AASS, ABCA1, ABCA9, ABCB9, ABTB1, ACER2, ACLY, ACP6, ACSL3, ACSL4, ACSS2, ADAT2, ADD3, ADGRA2, ADGRG6, ADM2, ADO, AFF3, AFG1L, AGPAT3, AGT, AIG1, AK4, AKT1S1,
ALDH1L1, ALDH1L2, ALDH5A1, ALKBH2, ANG, ANK2, ANKH, ANKRD27, ANKRD9, ANP32E, ANTXR1, AOPEP, APOBEC1, APOD, APPL2, ARHGAP25, ARHGDIG, ARHGEF19, ARHGEF3, ARL15, ARMCX5, ARRB1, ARRDC3, ASB2, ASB6,
ASPA, ATE1, ATF4, ATF5, ATP2B1, ATP6V0A4, ATP6V1A, ATP9A, ATXN7L3B, BACE1, BCAS1, BCAT1, BDKRB2, BMX, BSG, BTG2, BTN1A1, C18orf54, C1orf198, C20orf144, C3orf70, CA12, CCAR1, CCDC13, CCDC134,
CCDC137, CCDC59, CCDC6, CCDC68, CCND2, CD38, CDK19, CDKN1A, CDR2, CEBPG, CERK, CHCHD5, CHID1, CHN2, CHST11, CIAPIN1, CLTB, CLVS1, CNN2, CNOT2, COA5, COL11A2, COL1A1, COL5A2, COL6A1,
COL6A2, COL9A1, COL9A3, CORO1C, COTL1, CRISPLD2, CS, CSGALNACT1, CSNK1E, CSRP1, CSTF2, CTDSPL, CTNNA1, CTNNB1, CTSH, CWC22, CWC27, CYB5B, CYP51A1, DBT, DCAF5, DCBLD1, DCN, DDX21, DDX3X,
DDX49, DEDD, DEF8, DENND2C, DHCR7, DHDH, DHODH, DLAT, DLST, DNAJB11, DNAJC22, DNAJC7, DNM1, DNMT3L, DOCK6, DPH5, DPM2, DRC4, DSE, DYNC1LI1, DYNC1LI2, DYNC2LI1, DYNLL2, DYRK2, ECHDC1,
EEIG1, EGLN1, EHHADH, EIF1B, ELFN2, ELOVL5, ELOVL6, ENKD1, ENPP2, ENPP3, ENTPD2, EPHA8, ERO1A, ETV5, EXT1, EXTL1, FADS2, FAH, FAM180A, FAM234B, FARSB, FASTKD1, FBLIM1, FBN1, FBXO5,
FDFT1, FDPS, FER, FETUB, FGD3, FGFRL1, FITM2, FN3KRP, FOXC1, FOXK2, FPGT, FSIP1, FTSJ3, FZD2, GABRG1, GADD45A, GADD45G, GAR1, GAS7, GCK, GCKR, GDAP1L1, GDPD5, GFPT2, GGT7,
GJA1, GJB4, GJD3, GLI1, GLS2, GMNC, GMPS, GNE, GOPC, GOSR2, GPAT4, GPATCH4, GPR137B, GPR149, GPR155, GPRC5B, GPT2, GRB14, GREB1, GRID2, HBS1L, HCCS, HCN2, HDAC2, HEPHL1,
HES1, HGH1, HID1, HIGD1A, HIPK2, HIVEP2, HMGCR, HMGCS1, HNRNPA1, HNRNPA3, HNRNPAB, HOMER1, HR, HSD17B7, HSF2, HSP90B1, HSPA4, HSPA9, HSPH1, IBSP, IDI1, IGSF3, IL1RAP, IL9R, INKA1,
INPP1, INTS4, IRAK2, ISCA1, ISG20L2, ISOC1, ISY1, JMJD6, JUP, KCNAB3, KCNMB1, KCTD14, KIF26A, KLF4, KLHDC4, KLHL21, KNOP1, KRAS, KRR1, LAMC2, LAYN, LGALSL, LGR4, LIMCH1, LIPG,
LMCD1, LMO4, LPCAT3, LRP11, LRRC20, LRRC59, LRRFIP1, LSG1, LSP1, LSS, LTA, LTA4H, MACROH2A2, MAP3K13, MAPK3, MAPKAPK2, MARCKSL1, MARS1, MATN2, MATN4, MBD2, MBOAT2, MDFIC, MED22, METAP2,
MEX3D, MFN1, MGARP, MGLL, MINAR1, MINDY2, MIP, MMACHC, MOB3A, MORC4, MSMO1, MSRB3, MTHFD1L, MTHFD2, MTMR10, MTRES1, MTSS1, MVD, MVK, MYEF2, MYL9, MYO18B, N4BP3, NAA50, NACC2,
NAIF1, NANOG, NARS1, NCLN, NDRG1, NEDD9, NEK1, NEXMIF, NEXN, NGF, NHERF1, NIM1K, NOAZFP, NOC4L, NOP2, NOP58, NRG2, NSD1, NSDHL, NTN1, NTN4, NUP107, NUS1, NWD2, OGFR,
OGFRL1, OLFML3, OPA1, OR5I1, OSMR, P4HA2, PA2G4, PACS2, PACSIN3, PADI2, PADI3, PADI4, PAIP2B, PALLD, PAQR4, PCBP3, PCCA, PCDH1, PCK2, PCMTD1, PCOLCE2, PCSK9, PCYT1B, PDE7B, PDE8B,
PDHA1, PDLIM4, PDLIM5, PDP2, PDSS1, PDXK, PDZD4, PECAM1, PELI1, PFKL, PFKP, PGBD5, PGM1, PGP, PHF10, PHLDA1, PHLDA3, PHOSPHO1, PI4K2B, PIAS4, PIGQ, PIK3C2G, PIK3R3, PKP1, PLCG2,
PLEKHA1, PLEKHH2, PLIN2, PLK2, PLN, PLPP5, PLTP, PMVK, POC1B, POLRMT, POMGNT1, POMT1, POU2AF1, POU2AF2, POU6F1, PPARGC1A, PPFIA3, PPFIBP2, PPIF, PPIG, PPIL4, PPP1R16B, PPP1R2, PPP3CA, PRELP,
PREP, PRMT6, PRPF31, PRTG, PSEN2, PSMD2, PTCD1, PTCH1, PTCH2, PWP1, PWP2, QTRT2, RAB11FIP4, RAB1A, RAB21, RAB2B, RAD23B, RASSF2, RASSF3, RBM28, RBM8A, RCC2, RDH11, RELL1, REPS1,
RFXAP, RHBDD1, RHOU, RLIG1, RNASEK, RND3, RNF10, RNF103, RNF126, RNF144B, RNF181, RNPEP, RPIA, RPL14, RPS6KA1, RPSA, RRAGD, RRAS, RRP1, RTCB, RTKN, S1PR2, SAR1A, SC5D, SCARB1,
SCLY, SCRN1, SEC22C, SELENOP, SEMA3A, SEPTIN4, SEPTIN5, SETD3, SGK1, SGO1, SGSM1, SH3BP4, SH3D19, SH3KBP1, SH3RF2, SHISA4, SHMT2, SHPK, SIK1, SKIC3, SLC14A1, SLC14A2, SLC16A3, SLC18B1, SLC20A1,
SLC25A38, SLC25A44, SLC29A1, SLC2A6, SLC39A7, SLC44A1, SLC7A11, SLC7A3, SLC7A7, SLPI, SMARCA2, SMARCA5, SMC4, SNX10, SOD2, SOWAHC, SOX6, SOX8, SOX9, SPARCL1, SPART, SPATA13, SPIN4, SPP1, SPRY2,
SQLE, SRP68, SS18L2, SSR1, SSTR2, ST3GAL5, ST6GALNAC4, STAC2, STARD5, STARD8, STK4, STRA6, STX11, SULF2, SYDE1, SYK, TAF4B, TALDO1, TAPBPL, TARDBP, TARS1, TBL2, TBX3, TCAF1, TCF7L2,
TDG, TECR, TENT5B, TERF1, TET1, TGFB1I1, TGM1, THBS1, THEMIS2, THSD4, TINAGL1, TM7SF2, TMA16, TMEM117, TMEM123, TMEM135, TMEM156, TMEM161A, TMEM163, TMEM263, TMEM50B, TMOD2, TMSB4X, TNFAIP1, TNFSF10,
TNNT2, TNS3, TOM1L2, TOMM70, TP53INP2, TRAK1, TRH, TRIB3, TRIM24, TRIM47, TRMT61A, TRPA1, TRPV2, TSPAN14, TSPAN2, TSR1, TTL, TUBA1A, TUBB3, TULP3, UBASH3B, USP10, USP15, USP35, USP44,
UTP4, VAMP5, VDAC2, VPS4A, WBP11, WDR1, WDR18, WFDC12, WIF1, WNK2, WNK4, WNT7B, WSB1, XBP1, XPOT, XXYLT1, ZFP36L1, ZMYND19, ZNF174, ZNF239, ZNF25, ZNRF2, ZSCAN29, ZSWIM6

Decreased expression (621):
SF3B2, FMN1, KLF8, ACSL6, LIPA, PCGF5, MICALL2, ADAM33, HIVEP3, B4GALT5, CST7, KIF11, SELE, ITIH2, TUFT1, FAM89B, PTHLH, CAVIN2, ACKR3, CCDC85B, ST3GAL4, SLC44A2, CCDC22, DNAH6, MFGE8,
OXR1, PCDH12, GLIPR2, EFNA1, HOXA5, FLRT3, AHCYL2, PLAU, MTNR1B, SACK1H, DHRS1, COG5, CAMK2A, ODC1, ITPRID2, BCKDHA, TAF5, FCHO2, CHN1, LMNA, PLOD1, PLAT, TMEM250, AQP1, EPS8,
PTEN, ZDHHC3, PDLIM1, TMEM260, TLR4, TRIM54, IGFBP6, MAPK6, LBH, NFRKB, SMC6, NRXN2, PSMB8, AIF1L, SNN, CD82, NQO1, KRT80, SIK3, ATP1A3, KIAA1671, JUND, ANO10, MIA2, CASTOR2,
PHPT1, ZBTB10, CKM, PATL1, TCF7, BRMS1L, TGIF1, SRC, DHRS9, POLA2, FOXRED1, FAM107B, C11orf98, LRIG1, HCLS1, CAMK1D, IL18RAP, TGM2, SIRAL1, PRKACB, KDSR, TWIST1, INAFM1, NEMF, VWA1,
UHRF2, POLE2, GSDMD, CARHSP1, TNXB, DAAM1, POR, OAZ2, GALNT7, FNDC4, IKBKE, ASDURF, PDCD4, DAGLA, SCARF1, PWWP2A, CSF1, KLHL22, LRRN4CL, GP9, ZBTB44, INF2, KANSL1L, OXSR1, MAP7,
CUTC, PHLPP1, PLET1, KRT8, IL2RG, CDC42EP3, ACSL5, ETV1, SHLD2, RTN4, TMEM144, SLC38A10, PITPNC1, MYOF, FAM110C, ABCC3, COL4A3, PDLIM2, FRAT2, PMAIP1, PROS1, SNX6, OSR2, PUM2, ITGB7,
SPATC1, RUNDC3A, COL24A1, WDFY4, FAM167A, DENND2A, SLTM, CFAP58, YPEL5, CNKSR3, AMPD3, STN1, LDHD, RBM43, NR4A2, ECM1, DOCK4, TAGLN2, C1QTNF2, PAX5, ACTR1A, DNM1L, CPAP, KIF15, TRIM37,
VGLL4, APOBR, LRP2, BMF, TRIM66, FBLN2, TIGD4, LRWD1, WBP1L, APCDD1, CCDC60, NOS1, ABHD17B, C15orf62, DLEC1, PSORS1C2, RBMS3, NMI, MAPK4, LITAF, CAMKK1, KLF2, ASAP2, NTAQ1, LAMB1,
DDB1, TNC, CAMK1, KRT18, FADS3, MARVELD1, PNCK, PDE2A, POLR2J, PTPRN, H2AJ, RAP2C, CDK2AP2, SMIM10L1, IL6ST, SIGIRR, BAZ1A, ADAM9, DEFB126, LZTFL1, RCN3, MRGPRF, NOL4L, SGPP1, CLIP4,
RCSD1, SLC22A5, CORO1B, SSBP4, EHD4, CUL9, F2RL1, ARAP1, SLC9A6, CYP4B1, NCKAP1L, PARP3, PNPLA8, AFAP1L1, FHDC1, SDCCAG8, RIN1, ARHGAP5, SMARCAL1, IDE, ASPHD2, SIAE, ELMO1, RASAL2, STARD10,
FBXO32, EFEMP2, SPNS2, BEND6, SOS2, ST3GAL1, TRIM26, MALT1, MAP4K1, SGMS1, RUFY4, AXL, ARAP3, ADAM28, CBX7, GEN1, PAPPA2, VSIG10, TRPM6, DTX4, HECA, DDN, KLHL28, SEMA4B, ARHGDIB,
ATXN7L1, PSD4, GPRC5A, NPTN, FBXO33, HEYL, PDZD8, CARD10, PDE4B, INPP5D, A4GALT, ARL11, RFX2, DUSP14, ELL2, FIBP, AEBP1, MMP19, SLC25A1, SRPX2, SUFU, MCM4, NR5A1, YARS2, PRKCD,
HOXD8, TCAIM, CERS6, CRHBP, CTNNAL1, SFXN2, SLC37A2, SCN9A, LTBP1, LRRC75A, OSBPL9, INO80C, PLEC, KLF11, RAB3IL1, EXOC3L4, TERT, LIMD1, RANBP3L, PLEKHN1, DGKH, ADSS2, PPM1A, CALCOCO1, TRMT10A,
CAMKK2, CACUL1, ANXA11, SLC25A30, ASAH2, STAG2, LOXL4, CAPG, UQCC3, ITGAV, CAND2, PC, SLC35F5, WIPI2, BMP2K, IER3, EPB41L4A, DENND1B, GIPR, FAM167B, SLC50A1, PTK2B, NR3C1, CCDC181, GNG12,
PCNX3, CDK8, CLU, S100A11, ZDHHC16, ITGA5, ERC2, ZFP57, TOR4A, NNT, CPSF7, ZFP91, HBP1, SSH3, ADAMTS8, CSNK1G3, ERLIN1, TMEM176B, AGAP2, ZFYVE27, SLC9A2, GSPT1, TNKS2, CREBRF, NR1D2,
HAGH, CREM, ANKRD33B, AGTRAP, ANO6, EPB41L1, ANKS1B, GCH1, IL4R, RFK, TMEM37, NPC1, ETS1, FRMD6, TEC, ZNHIT3, BMI1, PMM2, EPS15, SFXN3, NHSL3, MED15, ADGRG3, TTC9C, RAB10,
HHAT, ARHGAP42, ARHGEF7, EHD2, HSPA4L, C11orf68, PUS3, CYSRT1, FXYD5, SKIDA1, ANXA6, ADAM8, DLL1, DAB2IP, UPP1, PTPN6, ITGB3, RINL, APBB1IP, KSR2, SYT7, OPTN, PTGS1, ERMP1, MPZL1,
SLC19A2, LIMS2, GSN, RTN3, CDCA5, DPY19L1, GOLGA7B, CYRIA, VILL, HYLS1, SMC3, SLIT3, ATRNL1, SRD5A3, MMP9, PLCB3, CYTH4, TIGIT, CEP43, TMEM243, C1GALT1, MOSPD3, EMP2, OTUD1, DAB1,
PHC1, PPP1R42, SERF1B, TK1, NHLRC2, ZNF202, PALS1, ANKRD6, PEAR1, TGFBR1, GRN, TRIM65, EEIG2, CREB5, RAB3GAP2, C22orf39, CRKL, HP1BP3, CAPN2, ECE1, PYROXD2, TMEM216, CCN4, LOXL1, STK25,
SLC43A2, RNF14, MCAM, TNS2, PRICKLE2, PRICKLE1, CAV1, OAF, CPEB4, MYLK, GRID1, ITM2B, PRODH, PLA2G4A, SH2D5, LMTK1, GALNT3, NECTIN1, SACM1L, ZNF853, GIT1, TIMP1, AP5B1, NLRP1, ITGB2,
H1-0, BIN2, FGF11, PROCR, DUSP3, FGF18, ANGEL2, SYPL1, SHMT1, NUCB1, SHANK2, RAB17, IGFBP4, GCNT2, VASN, GANAB, NADK2, SPRED3, GABRB1, IL1A, TMEM276, STRC, KIAA0586, FAM120C, GNGT2,
FAM111A, OSBPL5, RAB31, SRXN1, SLK, GPR146, CPNE1, GCNT1, ADAM17, PARP12, SDHAF2, PXDN, MCTS1, CCSAP, PLEK2, COL18A1, SORBS1, FAM221B, LHFPL1, CHKA, CNNM2, ABLIM1, FAM171B, FHOD3, ICAM1,
KIDINS220, XDH, RIC1, BTC, NUAK2, RHPN2, SH2D3C, ITGA6, SH3BGRL2, MYL6B, ITPR2, MAK, PLA1A, MXI1, NAA60, GPHN, MGST3, RAB1B, OLFM1, SGSH, CLEC16A, WFDC2, FLCN, RNASEL, PLXNA4,
SERPINH1, TIMP2, SRPRA, CAPN1, CYLD, NPTX1, CYB561, SIL1, PTGES, SOAT1, FMR1, PWWP2B, MVP, MTA2, PTK7, SERPINE1, BMP8B, TMEM131L, FUT8, DRC9, POLH, NAA40, ATAD1, GALNT1, GPR173,
TMEM204, APLP2, RFX3, PIK3C3, PHF6, SLF2, CCN5, SAMD4A, ZNRF1, METAP1, VEGFB, ITGA3, MEF2A, ANKRD2, PRPF19, TM9SF3, RASA4, CANX, RELA, DGCR2, IL1R1

Study: GSE161295
Link: https://rummageo.com/term-search?q=GSE161295
